# Genes Changed In Nicotinamide Treated STHdhQ111 Vs Control GSE129143

Organism: Homo sapiens
Source: Enrichr library HDSigDB Human 2021
Set type: gene signatures collected for Huntington's disease research
Resource: https://www.hdinhd.org/

Genes (1043):
ESPL1, FNDC3B, HERC1, OGFOD1, AP4E1, MRPL54, KCTD5, VPS13C, WDR48, HEATR5A, NSD1, RPGRIP1L, F8, MED13L, TNRC6C, WNK1, GLYR1, DTD2, DENND4A, PCYT1A, CHD1, ZMYM4, RBM15B, MALAT1, WASHC5,
SVBP, IL1RN, CHD4, PLAGL2, ABHD5, PRKAA1, DSP, DEPDC5, SENP1, DIP2A, COMMD6, PTK2, BBS9, FXYD5, ACO1, TBC1D1, CST3, DNAJC17, STAG1, PDPK2P, ANO6, RAB43, ATP11A, UGGT2, RAB31,
DPM1, KLHL11, NSUN5P2, SNX30, MAST2, ARID1B, AKT3, DSTYK, PRRC2B, IFNAR2, MFAP3, TNFRSF11A, TPM1, DMXL1, UBE4B, MRPL53, MTMR12, AVL9, PLEKHG3, GPX1, PTPN3, SLX4, ADD3, KLHL20, AAK1,
FERMT2, TSTD2, SPEN, PTPRD, RBM41, TMED1, APH1B, CNOT1, POLE, KAT6A, PCNT, UTP23, MTMR2, GPD1L, CERK, ITFG1, RUBCN, HM13, GBF1, MSL3, ZNF493, ZC3H11A, CYFIP1, DENND4C, MYOF,
PDZD8, CLCN5, LUZP1, TMBIM4, ARHGEF17, ZNF652, USP31, UBA2, NACA, CPLANE1, GAS2L3, TWIST1, MTOR, RABGAP1, DAG1, AHSA2P, SRPRA, MTCL2, RPS28, UBE3A, CDON, IGF2R, GALC, COA5, SETX,
INO80B, RAPGEF1, CHML, LIN54, CDC50A, NFRKB, KCTD20, ESYT2, FASN, NT5DC3, ALS2, ERCC6L2, WASHC4, AFDN, CMTM4, NR2C2, SACS, ESCO1, TANC1, SNRNP200, PIK3CB, CEP170, CRKL, PLSCR3, NHLRC2,
DYNLRB1, TPTEP2-CSNK1E, SMCR8, IPO9, INTS3, BTBD7, FAM168B, GNPAT, ZCCHC10, ARFGEF1, HS2ST1, SPINT2, ELF4, CACUL1, ZC3H12C, ABCA3, LSM7, JOSD2, SEPTIN8, DDHD2, ERLIN2, PYGB, PPIP5K1, TRIM37, ALDH3A2,
PTPRF, ZXDC, GPALPP1, MTMR9, SETD7, APOD, PPTC7, CEP128, NCOA6, WASHC2A, EXOC6B, RPA1, LRP12, GLCE, EIF3J, MRPL36, ABL2, NRADDP, RAB5B, EAF1, ANKRD17, TJP1, HDLBP, AKR1B15, ZNF507,
TUBGCP6, CDC42BPA, APC, ATP2A2, CPD, CSTF2, SOCS4, DOP1A, RPRD2, LRP1, KDM2A, OTUD4, PDGFA, AKR1B10, MTMR1, AGPS, KIF24, NSUN5, GOSR1, SNX19, ATP9B, FOSL1, DOCK9, CLASP1, ANKHD1-EIF4EBP3,
SRA1, EEF1AKMT4, SLK, EP400, POLR2D, ATP6V1A, STX17, FEM1B, SOS2, FBXO10, MTMR3, WDR62, SLC60A1, HIGD2B, HMGN3, GTF3C4, PIGQ, CLINT1, DPY19L4, KPNB1, EMP3, NOL12, ETS1, XPO1, PARG,
MACROH2A2, USP32, HCFC1, SYNJ1, SPAG9, NEK9, SPG11, MAN1A2, ZDHHC5, FZD5, CTDSP2, SLC12A6, ARHGAP21, RSPH3, TAP1, SFT2D2, FANCD2, LARP4, CCNE2, MCM9, AHNAK, VPS13D, ICMT, DENND5B, STAT6,
BTG1, ZBED4, ITGB1, CROT, TXNDC16, PHPT1, DDB1, GALNT1, ROCK2, ZDHHC2, XRN1, CENPT, SPECC1L, RPS6KA2, MRPS6, SLC25A28, AAR2, ARRB1, MCM2, TAF1, CAMSAP1, ABCC5, ANLN, SHTN1, REXO2,
GTF3A, PRMT1, PLAAT3, SCAPER, ETV3, PHF8, CBX5, ZBTB6, SEC16A, ATP13A3, ITGA6, NBEA, ADCY9, PIP4K2B, TET3, SLC36A4, SMARCC1, WWP1, HNRNPA1L2, VIRMA, CRYBG3, KIF16B, SLC25A46, WDR81, GPAM,
WDFY3, TIGAR, GAPVD1, NEDD1, CDK13, CEP104, MYO9B, HNRNPA1, SUN1, RANBP17, SIVA1, STON1, ITPRIPL2, ERMARD, EMG1, USP45, POLR3B, PDPK1, ZIK1, CYTH3, TLR4, PARD3B, KIF3C, TBC1D15, NSRP1,
DICER1, DCAF1, EXOC2, UBXN2A, TUT4, LMTK2, KPNA1, SERAC1, NCAPG2, PLEKHA8P1, INPPL1, RAB3GAP1, HSD17B10, ERGIC3, EDEM3, BDP1, ARHGEF11, SLC9A6, RIF1, HEATR5B, DPM2, AP1B1, NPHP1, HERC2, CDAN1,
EP300, OSBPL11, ZNF106, HIPK3, TGOLN2, TSFM, NCOA3, USP9X, FBXW11, RALGAPB, CPSF6, CCDC186, NYNRIN, VKORC1, ZNF236, EIF4EBP2, LUC7L3, LRRK2, KIF13A, SORBS1, PLEKHA8, TIMMDC1, MAP3K2, KDM5A, FLNB,
ITGA3, PAFAH1B1, SYNE1, ZNF318, BPNT2, HDAC6, USF3, PCYOX1, AFF1, UBAP2L, AGO1, PRRG2, MPHOSPH8, IRS1, ABCA5, SLC41A2, TBC1D14, SRSF4, NCKAP1, TADA2B, GCC1, PDLIM7, KNL1, NCAPD3, LIMD1,
ITM2B, SELENOM, GFPT1, UBN1, RSL24D1, AQR, FKBP11, ZZEF1, CRIP2, TMEM131, HAUS6, LY75-CD302, B2M, GAR1, KIF1B, ARHGAP12, SYNRG, POLA1, SBNO1, LRIG2, VCPIP1, XRN2, RAB11FIP3, RUSC1, NEO1,
RASAL2, AGO2, LYST, QSER1, SH3PXD2A, SACM1L, PLXNB2, SPTAN1, NAT9, NCOA2, PRR14L, MIMS1, RCAN3, ABHD2, IGFBP7, TGFBRAP1, ITSN2, IL1RAP, BACH1, BACE1, ZNF729, TSC1, GLT8D2, RALGAPA2, SRCAP,
ITPR3, FBN1, SOCS7, CPNE3, EEA1, TIAM1, TNS3, ALG10B, ZFYVE19, APLP2, USP6NL, SPTBN1, MED14, ZDHHC21, MIER1, TRAPPC8, MRPL24, HIPK2, ZFP91, CBR1, VPS41, MINDY2, UHMK1, ACACA, XPO5,
NPDC1, SH3RF1, ANKRD52, ADCY3, ELMOD2, ATRN, WDR47, NTHL1, DHX9, ZNF704, PHC3, TMEM127, KRTCAP2, HIP1, EIF4G2, MTMR6, UBL5, MMP19, DNMT1, LDHB, DIP2B, ANKRD44, MTMR4, TAGLN2, ARIH1,
NPAT, FLNC, GBE1, TMEM245, MACF1, ANKIB1, NUDT9, MYO1C, PDS5A, MOB1A, TRRAP, USP54, MTERF4, TTBK2, TPP2, PDCD6IP, KPNA6, TBCD, NDUFA1, ANKHD1, POFUT1, KLHDC10, PAK2, BPTF, GSDME,
PPFIA1, CDYL, CD80, AHI1, RPL10A, MFAP5, LCOR, GNL3L, BANF1, MPDZ, CELF1, LTN1, ARNT, DYNC1H1, ADD1, ZNF107, NCAPD2, VIM, EIF4B, KIF14, KDM3B, HUWE1, CHD8, CMC1, GARRE1,
APPL1, SERINC5, ZNF280B, POU2F1, DUSP11, FNIP1, PTP4A3, ATP10D, CLTC, PKP4, ASXL2, SDF2L1, OVCA2, MON2, ZHX1, FBXO38, PARD3, PRR13, PARVA, CLOCK, CUL5, FANCM, XPO7, ULK2, ZNF880,
DCAF7, KDM5C, PHF3, STIM1, DDR2, BCOR, PTBP3, PKD1, AKAP11, VWA8, MRPL27, SBF2, BAHCC1, TBC1D20, UBE3C, GSK3B, USP34, TNPO1, DAP, EFTUD2, DIP2C, USP6, PRRG4, BBX, SYNE3,
EPB41, TOPBP1, C1GALT1, ADAM17, USO1, CTDSPL2, CEMIP2, PITPNB, LY75, VPS13B, ANKRD26, ARL3, REEP3, PLD1, EOLA1, PPP4R1, ERC1, ZC3H11B, B4GALT6, ZC3H7B, BRIX1, STARD4, FLNA, RANBP2, ARHGEF12,
COPA, PRPF8, NSD2, JAK2, NUP160, GABPB2, PRPF4, DCPS, OXSM, CDPF1, ANAPC13, PKN2, CUL4B, NUP98, FRS2, UGGT1, TTF2, ABCB7, GTF3C3, BCR, DENND5A, PSMD2, VKORC1L1, ALMS1, PCM1,
PANK3, EFR3A, USP38, PHKB, TRAPPC10, KLHL9, ATM, HMGA1, CTDNEP1, MED13, ARFGEF2, RCOR1, TCF24, RREB1, ECI1, TRAPPC11, DDX6, SMCHD1, TLN1, PTPN21, ZNF664, FZD6, SLF2, FRYL, DCBLD2,
ZNF382, TICRR, SPECC1, JADE1, UEVLD, TLK1, XPNPEP3, OSBPL8, CHP1, BCL2L13, UBR1, SNX15, SCAF8, ADAM10, BNIP1, DOCK5, HOXB8, OPA1, PATJ, TRPC4AP, ATRNL1, SECISBP2L, TFDP2, POLR2A, SLAIN2,
AHCTF1, OTUD7B, HSPA13, RIC1, ZC3HAV1L, ZBTB33, EIF2AK3, ALG10, TAF2, NIN, AKAP12, USP9Y, TBC1D8B, AZIN1, RPL37, FUBP3, CAMSAP2, AFF4, PBRM1, FAM120A, NCOR1, CASP8AP2, ARHGAP31, CAND1, ZNF148,
RBSN, UBA1, LRBA, MYH10, RAB24, RPS19BP1, ZNF600, VPS35, KIAA0232, CHM, SLC33A2, NUP153, TNKS, RPS13, AGL, LMBRD2, DPP8, HECTD1, MIDEAS, ZNF99, CERT1, C2CD3, INSIG2, SLC35G1, VPS8,
MRPS15, HIGD2A, MBNL3, ZNF91, FAM91A1, FAM171B, SLC50A1, ST7L, TAOK1, ITSN1, GLS, AP2A2, PIK3C3, PAIP2B, CCNY, CTU2, SGPL1, ATP6V0A2, PCNX1, ADNP2, ARHGAP5, GAK, CAPRIN1, ARID2, JMY,
MAP1A, ATP2B1, ANTXR2, BCORL1, CDK4, PACS2, TNKS2, TMED8, USP24, CUTC, HECTD4, ZYG11B, CCDC93, SUPT6H, DNAJC5, VAMP5, STK24, MAPK14, HMBOX1, KNTC1, RFC1, PTPN11, EPN2, ATG2B, RAPGEF6,
WDR33, TRIP12, DST, PPP6R3, DLG5, PCOLCE, KIF5B, GABPA, PCDHGC3, NUDT8, ME2, ARSB, DDI2, SBF1, MYO6, LPGAT1, RAD54L2, SGF29, PDPR, STON1-GTF2A1L, MYO18A, TOX4, MRPL38, PLXNA2, CLEC16A,
SFMBT1, ERI1, ATAD2, HIVEP1, HIF1AN, PFDN2, GEM, DYSF, TNRC6B, DOCK1, XPR1, AP2B1, CAVIN3, RP2, DRG2, ECPAS, CDKL2, ARHGEF5, IBTK, EPG5, PI4KA, IQGAP3, ABCA2, UBA52, FAM20B,
ANAPC1, KDM5D, RAMP3, MAP3K3, PSME4, ITCH, BAZ1B, NBAS, LOXL4, CNPY4, OSR1, SBDS, SYNE2, ERC2, CLCN3, EOLA2, KAT8, LAMC1, PIK3C2A, RAP1GDS1, ZNF208, PEAK1, DOCK7, WDR7, WASHC2C,
CEP350, NF2, EFEMP2, FAXC, BIRC6, IQGAP1, KIF3B, PGGT1B, YTHDC2, LMO4, ASH1L, SLC39A9, ZNF780A, HNRNPA3, GXYLT1, SLC30A4, RAB3GAP2, NEK1, RCN3, FKBP15, CAB39, CKAP5, NF1, NENF, BAZ2A,
CSNK1E, HNRNPA1L3, DNAJC7, SPIDR, ATXN1L, TBC1D9, PSMC3IP, ATP6V1F, MRTFB, IRGQ, PCDHGC4, HTT, PIK3CA, NPLOC4, MBTPS1, MYO5A, RLF, PAK1IP1, NFU1, PDRG1, MARCHF6, PRKACB, GLG1, CRK, LPIN2,
ATL3, ZHX3, RC3H1, ELOB, MTR, NEMP1, JMJD1C, UTRN, EDEM1, DNAJC13, AMOTL1, UBR7, ST3GAL6, GOLGA3, NSD3, CDK12, CDC26, RPTOR, HIPK1, TRPM7, MANBA, PPM1L, OXSR1, IFT22, UBE3B,
PTGFRN, SMAD4, ENO3, SNX27, TUBGCP5, PRKD3, RBL1, KIF11, TMPPE, STAG2, RILPL1, INO80D, NDST1, LIG3, STRN, UBR5, FHIP2A, PDS5B, CDS2, CHD9, CTR9, KIF13B, KANK1, MAN1B1, RPS6KA3,
SUZ12, FAM120C, OGA, NCOA1, NIPBL, FARP2, SLC71A2, MED10, MECP2, ZFPL1, SAMD8, KIDINS220, NEK7, STAMBPL1, ATP7A, INSR, SELENOW, CGNL1, ARHGAP35, KAT2B, TEP1, BMPR2, ZNF292, ELP1, TAF1L,
NOTCH2, MAP3K7, SEL1L, PUM2, ZCCHC14, EIF3G, ZFYVE16, ENKD1, DGKD, UBQLN1, NUP205, POLR2F, UBR4, RPL36, MAP3K1, SCYL2, CHMP4C, TMEM158

Study: GSE129143
